Gene list: Nerve Unravel Aspects Schwann GSE90711 5
Species: Homo sapiens
Database: Enrichr library RNAseq Automatic GEO Signatures Human
Study: GSE90711
Set type: genes differentially expressed between conditions of a GEO RNA-seq study

Up-regulated or higher (250):
ABCB5, ABCC1, AC008810.1, ACSL4, ADAM9, AIFM2, AKAP6, AL135745.1, AMPD2, ANGPTL2, AP2S1, APMAP, ARHGAP11A, ARHGEF4, ARSB, ASPHD1, ASPM, ATOX1, ATP6V0E1, ATP6V1A, ATP6V1F, BAX, BEX3, BIRC5, BLOC1S2,
BMF, BSG, BUB1B, CALR, CALU, CCNA2, CCNB1, CD276, CD44, CDC20, CDCA5, CDK1, CDK2AP1, CEMIP, CENPE, CENPF, CHRDL2, CHST1, CHST6, CKAP2, CKAP4, CNPY2, CNTNAP4, COL6A2, COPG1,
CORO1C, COXFA4L2, CRLF1, CTSA, CTSD, CTXN1, CYSTM1, DBNDD1, DCT, DIRAS1, DIRC3, DNM3, DPP3, DPY19L1, DRAXIN, E2F1, EDNRB, FABP5, FABP5P7, FADD, FAM20C, FGFR4, FKBP10, FNDC3B, FOXM1,
FUCA2, G6PD, GALNT2, GAP43, GARS1, GBA1, GGH, GJC1, GLB1, GLMP, GRIK4, GRN, GSR, GSTO1, HCN2, HEXB, HMMR, HOMER3, HPCAL1, HSP90B1, HSPA5, HTATIP2, HTR1E, IARS1, IGF2R,
IGFBP3, IGFBP4, IGFBP5, IL11, IQGAP3, ITGA5, ITGB1, KAT2B, KCP, KDELR3, KIAA1549L, KLHL38, KNSTRN, LAMA1, LBP, LMAN1, LMO4, LRP12, LYST, MANF, MAP1A, MAP1B, ME2, MEDAG, MELK,
MEX3A, MFSD12, MGAT2, MGAT4B, MGST1, MMP14, MRPL14, MTCL1, MYDGF, MYL12A, MYL6B, MYO10, NAV2, NDRG4, NETO2, NFATC4, NGFR, NICOL1, NUCB2, NUF2, NUSAP1, OLFM2, OSTC, OSTM1, P4HA2,
P4HB, PAICS, PCNA, PDE4D, PDIA4, PDIA6, PDP1, PDPN, PERP, PGAM1, PGAP6, PIEZO1, PKM, PLOD1, PMEPA1, POPDC1, PPFIA1, PPIB, PPP1R14B, PPP1R14C, PPP2R3A, PRC1, PRDX4, PRTFDC1, PSAP,
PSMB5, PTGES, PTGS1, PTHLH, PTPRN, PTTG1, QPCTL, RAB13, RAB15, RFLNB, RP11-598P20.5, RP11-599J14.2, RP11-726G1.1, RPP25, RRM2, RUNX1, RUNX2, S100A16, SCD, SEC23A, SEC24D, SEC61A1, SEL1L3, SELENON, SEMA3C,
SERINC5, SERPINE2, SGTB, SHMT2, SHTN1, SLC17A5, SLC17A9, SLC22A23, SLC22A6, SLC25A24, SLC27A4, SLC39A7, SLC6A6, SMC2, SRXN1, SSR4, STC1, STIP1, STK32B, SURF4, SYNGAP1, TCEAL9, TFAP2A, TFPI2, TGFBI,
THBS2, TK1, TLCD3A, TMED3, TMED9, TMEM59L, TNC, TNIK, TPM4, TPX2, TRABD2A, TROAP, TRUB2, TTYH3, TUBA4A, TUBB3, TXNRD1, UBTD1, VAMP5, VDAC1, VEPH1, VKORC1, WNT5A, ZDHHC16, ZFYVE16

Down-regulated or lower (250):
ABCA2, ABCA9, ABCB1, ABLIM1, AC009022.1, ACADL, ADAMTS9, ADAP1, ADIRF, ADPRHL1, ADRB2, AFAP1L2, ALDH1A1, ALLC, AMOTL2, AMY2B, ANGPTL7, ANK3, ANKRD20A1, ANKRD29, ANKRD30B, ANKS1A, APCDD1, AQP1, ARHGAP15,
ARHGAP39, ARHGEF37, ARVCF, ATOH8, ATP1A2, ATP8A1, B3GAT1, BBS2, BCAS1, BLTP1, BMP2K, BTG2, CADM3, CAMK1D, CASKIN2, CAVIN2, CBX7, CD22, CDC14B, CDH1, CDH7, CELF6, CHRDL1, CLDN19, CLU,
CNP, CNTF, CNTNAP3B, COL28A1, CTDSPL, CYP2J2, CYP2W1, DAAM2, DCLK1, DCLK3, DENND3, DEPTOR, DGKE, DIO3, DIPK1C, DLC1, DMD, DRP2, DTX4, DUSP1, DUSP15, EGR1, EGR2, ENHO, EPB41L4B,
ERBB2, EXD3, FA2H, FAHD2B, FAHD2CP, FAM171A1, FCHSD2, FGF1, FGFBP2, FOS, FOSB, FRMD1, FRYL, FXYD1, FXYD6, GAB1, GALNT17, GAS2, GLDN, GNAI1, GNG2, GPC3, GPCPD1, GPM6A, GPM6B,
GPR17, GPR37L1, GPX3, GRB14, GSTM2, HCN1, HLF, IL11RA, IL16, IL17B, IL34, INF2, IQGAP2, IZUMO4, JMJD7-PLA2G4B, KANK4, KCNK12, KIAA1217, KIAA1755, KIF19, KLF15, KLF4, KLF6, KNDC1, KRT14,
LAMA3, LGI4, LHPP, LIFR, LIMS2, LMTK1, LPL, LRRC8C, LRRK2, LYRM9, MAGI1, MAL, MAPK8IP1, MATN3, MGAT3, MICAL3, MME, MMP28, MPZ, MTHFR, MYH14, MYO15B, NADK2, NCAM1, NCMAP,
NCOA1, NCOA2, NDRG2, NFIA, NRIP2, NRXN1, OR7E14P, OSBPL1A, PAIP2B, PALS2, PDE9A, PDGFB, PDZD2, PDZD4, PIEZO2, PIK3R1, PKP2, PLCE1, PLEKHA7, PLEKHB1, PLEKHG5, PLPPR1, PLSCR4, PLXNB1, PMP22,
PNPLA7, PPP1R16B, PRIMA1, PRNP, PRRG3, PRRT2, PRX, PTBP2, PTPDC1, PTPRJ, PTPRU, QTMAN, RASGRP2, RBMS3, RIMKLB, RNF103, RP11-96C23.11, RYR3, SAMHD1, SAP25, SCN7A, SCRN1, SEC14L5, SECISBP2L, SELENOP,
SEMA4C, SEMA5A, SERPINB9, SFRP5, SH3GLB2, SH3TC2, SHISA7, SHMT1, SHROOM1, SHROOM3, SIPA1L1, SLC13A3, SLC15A3, SLC36A2, SLIT2, SMCO3, SMOC2, SNTA1, SOX6, SPTBN5, SSPN, STEAP4, SVIP, SYNPO2, TARBP1,
THSD7A, TLDC2, TLN2, TMCC3, TMEM125, TMEM132C, TNFRSF25, TNFSF13, TNRC6C, TNS2, TOM1L2, TSC22D3, TSC22D4, TSPYL4, TTYH2, TXNIP, UACA, USP6NL, UTRN, VSIR, WTIP, XKR4, ZFP36, ZMAT1, ZNF704
